Lomustine-560 uM in DMSO-Rat-Primary rat hepatocytes-1d
Rattus norvegicus, Enrichr library DrugMatrix

Set type: genes differentially expressed in rat or human cells and tissues after a compound
Resource: https://ntp.niehs.nih.gov/drugmatrix/

Up-regulated or higher (303):
Nit1, Ddx1, Dnttip2, Ndufb10, Dnajb9, Pcna, Rnps1, Ap1ar, Cyp3a23-3a1, Zfp330, Itgb1bp1, Txn1, Gabarap, Serf2, Tprg1l, Bag3, Pon1, Anapc11, Acy1, Commd8, Apcs, Adi1, Golga7, Bud31, Mrpl43,
Akr1b15, Timm13, Eef1e1, Trnt1, Atg101, Slc48a1, Srsf11, Gsta2, Nme2, Atp6v0b, Ran, Fth1, Polr2g, Akr1a1, Ugdh, Psmd5, Trappc5, Gadd45a, Serp1, Srxn1, Pelo, Rps15, Prpf39, Rab5if, Cox5a,
Creg1, Wsb2, Dohh, Plpp5, Rraga, Ube2g2, Slc35f5, Rps6, Zwint, Oser1, Mterf4, Higd2a, Azgp1, Rpl10a, Rmi1, Yae1, Tmed9, Eif3h, Pts, Cyp2c6, Nop10, Mrto4, Akr7a3, Skap2, Cdkn1a,
Churc1, Rpl12, Chordc1, Pdrg1, Cdv3l1, Apoc1, Psmd4, Fbxl3, Ybx1, Abcc2, Mrpl41, Mrpl32, Nqo1, RGD1563521, Slc3a2, Psma5, Phlda3, Glmp, Ctsl, Cope, Ngdn, Lig4, Mrpl53, Utp3, Urm1,
Ybx3, Psmb7, Mrps30, Slc22a1, Tcp1, Uqcrh, Rps10, Lamtor3, Brk1, Cipc, Atf3, Fosl1, Stmp1, Psmb3, Lsm5, Tcp11l2, LOC494529, Psmc2, Ptgr1, Fam32a, Maml3, Fcf1, Ube2f, Hspe1, Gclm,
Rpl35a, Pgk1, Cyp2e1, Psma2, Ostf1, Dnase2b, Ube2z, Tfam, Cyp1a2, Timm10, Tmem256, Tor1aip1, Msmo1, Clta, Mrps18b, HIST1H4B, Ttc1, H1f0, Btf3, Nup153, Brd2, Sar1b, Nifk, Nupr1, Emc3,
Npm1, Odc1, Pex39, Trex1, Rnh1, Clp1, Mat2b, Isg20l1, Apoa2, Cks2, Wdr45, Lamtor1, Tbca, Tmed7, Hspa8, HSD3B, Psmd13, Tnfrsf12a, Tatdn2, Ifrd1, Osbpl9, Zfp598, Hmox1, Pacc1, Tubb4b,
Ltap1, Ppif, Pgam1, Cops9, Cstb, G6pd, Map2k5, Lgals8, Emc6, Rbis, Bles03, Abcf1, Fabp1, Eif5, Cfap141, Psmc1, Dynll2, Ndufa5, Sdcbp, Pdcd6, Micos10, Rab11a, Jtb, Etf1, Arl6ip5,
Dot1l, Eif2s2, Gsta3, Araf, Mrps7, Atp6v1f, Psma4, Tgoln2, Ccng1, Sars1, Adprs, Mapk6, Psmd9, LOC100912041, Enpep, Mrpl9, Mrpl21, Lamp1, Taldo1, Tollip, Cnppd1, Pole4, Kti12, Pttg1ip, Rnf10,
Taf13, Nsa2, Btg2, Mif, Jagn1, Nedd8, Swi5, Ngrn, Rps11, Yrdc, Nr0b2, Mesd, Nop58, Wdr12, Pgrmc1, Isca2, Commd6, Rpl32, Lgals3, Nhej1, Ube2b, Med21, Klf6, Rps17, Ndufb11,
Ddi2, Tmem11, Hspb8, Rpl23, Nsun2, Kansl2, Tardbp, Ntmt1, Txnl4b, Gc, Sertad2, Ppp2cb, Dph3, Eif2s1, Tmem50a, Atg12, Ppp1r3c, Acyp1, Cox17, S100a10, Rps5, Cisd1, Trir, Pfdn2, Ciapin1,
Rpp14, Ndufb8, Cyp3a18, Get4, Fam162a, Ethe1, Cops4, Prps1, Ube2j1, Chmp5, Atp6v1c1, Ccdc86, Eef1b2, Atp6ap2, Itpa, Serpina3c, Pdcd2, Wbp2, Sertad1, Eif3g, Ang, Comt, Vtn, Secisbp2l, Sts,
Ppa1, Rpsa, Rpl21

Down-regulated or lower (297):
Sft2d2, Cdc42, Atp5f1a, Acta1, Dpp4, Mtarc2, Proc, Plaat3, Hadh, Sptbn1, Adora3, Urah, Acta2, Plat, Ctsf, Wdr1, Ilk, Stap2, Sh3bgr, Flna, Uqcrc2, Acaa2, Tes, Glod5, Hp,
LOC685548, Slc25a3, Sox4, Csrp1, Tmed10, Lix1l, Mgmt, Dsp, C4bpa, Pyroxd2, Fads3, Rhoc, Pdlim1, Hprt1, Plcg1, Enpp3, Cdh17, C3, Ppfibp1, Slc4a4, Tmem97, Gusb, Alad, Rarres2, Mbd3,
Nrep, Trak2, Nipsnap3a, Lsr, Nudt21, Lypla2, Anxa5, Myh9, Dpagt1, Cp, RGD1564906, Retsat, Ugt2b15, Kpna3, Ccn2, Tram1, Sult1a1, Sqor, Dstn, Bsg, Akr1c14, Psme1, Aldh3a2, Hmgn1, Kcna2,
Calm3, Gstp1, Pdia3, Tspan12, Fhl2, Reln, Cpb2, Fndc3b, Psmb10, Cd1d1, Ca3, Lcn2, Pdia4, Hnrnpa1, Manba, Dync1i2, Tacr1, Hnrnpk, Bri3, Tmem176a, Hsd17b6, Coa5, Cfi, Sf3b2, C2,
Mal2, Orm1, Psme2, Rbbp7, Dus1l, Gpx2, Ddx42, Pigr, Pkdcc, Cpne3, Furin, Alb, Col4a5, Bzw1, Armc10, Sparc, Kat2b, Slc31a2, Lhpp, UGT1A6, Pawr, Itih3, Cdh1, Nfe2l2, Ptpn11,
Tsc22d1, Tagln2, Rexo2, Crot, Agrn, Decr1, Ninj1, Adtrp, Tm4sf4, Galnt2, Selenop, Marcksl1, Nipsnap1, Stat3, Rnf130, Zfp36l1, Nnt, Mpc1, Spp2, Calm2, Cxcl16, Tuba1b, Septin2, C13h1orf115, Slc39a8,
Vmp1, Sod1, Gbe1, Rps19, Slc12a7, Acadm, Pdlim5, Macroh2a1, Cnn2, Palm2akap2, Scarb1, Pabir1, Tagln, Pon2, Btbd2, Mfge8, Tpt1, Prkd3, Tceal8, Net1, Col4a1, Rps8, Rnf128, Itm2c, Ephx1,
LOC120101643, Prdx2, Cltc, Acadl, Selenof, Tsen34, Stmn1, Ctsc, Tspan3, Mrfap1, Rrp7a, Baat, Rnase4, Maob, Slc22a18, Cth, Gnb1, Ebpl, Tubb5, Glul, Cyb5a, Nisch, Dcakd, Echdc2, Pkp2,
Ehd1, Tgm2, Nsdhl, Tgif1, F5, Selenbp1, Pah, Nedd4, Arf4, Myadm, Tmem147, Naxe, Dusp2, Cyp2c22, Esam, Fam120a, Arhgap8, Ttc13, A2m, Serpina3n, Rpl6, Mgst1, LOC100910973, Ttyh3, Dnpep,
Cldn3, Gdi2, Mgat3, Macir, Slc39a4, Tceal9, Pkig, Slc40a1, Dram2, Cryab, Cd276, Khk, Smpd1, Hmga2, Acads, Pgap6, Cxcl1, Havcr1, Tpm4, Ppp3ca, Bex3, Gnai1, Rbp1, Atp5mc3, Bmp1,
Rps20, Cfl1, Cavin3, Perp, Pnp, Rab11b, Ak3, Dab2ip, Nlgn2, Clu, Suclg1, Serpinb9, Apoe, Gypc, S100a16, Hspa5, Tnip1, Cr1l, Pecr, Cnn3, Fads1, Sorbs2, Cbfb, Gstm1, Plbd2,
Apoa1, Cnp, Col18a1, Popdc2, Canx, Ubl3, Iftap, Cxxc5, Sec11a, Rnf5, Ldha, Nap1l4, Ccl2, Rras2, Rras, Cav1, Atp5f1d, Esd, Trim28, Ptpn21, Sorbs1, Rpl10
